tolbutamide-2320
Homo sapiens, Harmonizome dataset CMAP Signatures of Differentially Expressed Genes for Small Molecules

Set type: small molecule perturbation
Association: gene-small molecule associations by differential expression of gene following small molecule perturbation
Measurement: gene expression by microarray

Increased expression (100):
- ACP3 (acid phosphatase 3)
- ADAMTS5 (ADAM metallopeptidase with thrombospondin type 1 motif 5)
- ADGRB1 (adhesion G protein-coupled receptor B1)
- AHNAK2 (AHNAK nucleoprotein 2)
- AIF1 (allograft inflammatory factor 1)
- ALDOB (aldolase, fructose-bisphosphate B)
- AMACR (alpha-methylacyl-CoA racemase)
- ATG10 (autophagy related 10)
- BATF (basic leucine zipper ATF-like transcription factor)
- BCKDHB (branched chain keto acid dehydrogenase E1 subunit beta)
- BCO1 (beta-carotene oxygenase 1)
- BLTP3B (bridge-like lipid transfer protein family member 3B)
- CCL19 (C-C motif chemokine ligand 19)
- CD1C (CD1c molecule)
- CDO1 (cysteine dioxygenase type 1)
- CEACAM1 (CEA cell adhesion molecule 1)
- CFLAR (CASP8 and FADD like apoptosis regulator)
- CHRNA2 (cholinergic receptor nicotinic alpha 2 subunit)
- CHRNA3 (cholinergic receptor nicotinic alpha 3 subunit)
- CHRNB3 (cholinergic receptor nicotinic beta 3 subunit)
- CLCN7 (Cl-/H+ antiporter 7)
- CNR2 (cannabinoid receptor 2)
- COL4A3 (collagen type IV alpha 3 chain)
- COL5A2 (collagen type V alpha 2 chain)
- CYP17A1 (cytochrome P450 family 17 subfamily A member 1)
- EIF4EBP2 (eukaryotic translation initiation factor 4E binding protein 2)
- ERP44 (endoplasmic reticulum protein 44)
- ESR2 (estrogen receptor 2)
- FANCA (FA complementation group A)
- FEZ2 (fasciculation and elongation protein zeta 2)
- FGFR1 (fibroblast growth factor receptor 1)
- GYG2 (glycogenin 2)
- HPS1 (HPS1 biogenesis of lysosomal organelles complex 3 subunit 1)
- HTR3A (5-hydroxytryptamine receptor 3A)
- ICOSLG (inducible T cell costimulator ligand)
- IFI35 (interferon induced protein 35)
- IL2RB (interleukin 2 receptor subunit beta)
- IRF2BP1 (interferon regulatory factor 2 binding protein 1)
- IRF4 (interferon regulatory factor 4)
- ITGB3 (integrin subunit beta 3)
- ITIH2 (inter-alpha-trypsin inhibitor heavy chain 2)
- KCNG1 (potassium voltage-gated channel modifier subfamily G member 1)
- KCNJ5 (potassium inwardly rectifying channel subfamily J member 5)
- KHSRP (KH-type splicing regulatory protein)
- KPNA5 (karyopherin subunit alpha 5)
- KREMEN2 (kringle containing transmembrane protein 2)
- KRT83 (keratin 83)
- LINC00216 (long independently transcribed non-coding RNA 216)
- LMF2 (lipase maturation factor 2)
- LOXL3 (lysyl oxidase like 3)
- LRRFIP1 (LRR binding FLII interacting protein 1)
- MBNL3 (muscleblind like splicing regulator 3)
- MDFI (MyoD family inhibitor)
- MED16 (mediator complex subunit 16)
- MFSD6 (major facilitator superfamily domain containing 6)
- MMP11 (matrix metallopeptidase 11)
- MST1L (macrophage stimulating 1 like (pseudogene))
- MTMR3 (myotubularin related protein 3)
- MYOZ1 (myozenin 1)
- NCR1 (natural cytotoxicity triggering receptor 1)
- NDUFA2 (NADH:ubiquinone oxidoreductase subunit A2)
- NEUROD4 (neuronal differentiation 4)
- NUP54 (nucleoporin 54)
- ONECUT2 (one cut homeobox 2)
- OR3A3 (olfactory receptor family 3 subfamily A member 3)
- OSBP2 (oxysterol binding protein 2)
- OSBPL10 (oxysterol binding protein like 10)
- PAX5 (paired box 5)
- PDE4C (phosphodiesterase 4C)
- PENK (proenkephalin)
- PGAP4 (post-GPI attachment to proteins GalNAc transferase 4)
- PGLYRP4 (peptidoglycan recognition protein 4)
- PLAT (plasminogen activator, tissue type)
- PRSS3 (serine protease 3)
- PYHIN1 (pyrin and HIN domain family member 1)
- RALGAPA1 (Ral GTPase activating protein catalytic subunit alpha 1)
- RASL11B (RAS like family 11 member B)
- RPS3A (ribosomal protein S3A)
- RPS4Y1 (ribosomal protein S4 Y-linked 1)
- S100A13 (S100 calcium binding protein A13)
- SDC3 (syndecan 3)
- SLC17A2 (solute carrier family 17 member 2)
- SLC1A7 (solute carrier family 1 member 7)
- SLC9A5 (solute carrier family 9 member A5)
- SLCO1A2 (solute carrier organic anion transporter family member 1A2)
- SMG7-AS1 (SMG7 antisense RNA 1)
- SPARCL1 (SPARC like 1)
- SPOCK2 (SPARC (osteonectin), cwcv and kazal like domains proteoglycan 2)
- TAP2 (transporter 2, ATP binding cassette subfamily B member)
- TBC1D2 (TBC1 domain family member 2)
- TBC1D8 (TBC1 domain family member 8)
- TLN1 (talin 1)
- TTC38 (tetratricopeptide repeat domain 38)
- WDR62 (WD repeat domain 62)
- WSB1 (WD repeat and SOCS box containing 1)
- XRCC6 (X-ray repair cross complementing 6)
- ZC3H7B (zinc finger CCCH-type containing 7B)
- ZFP64 (ZFP64 zinc finger protein)
- ZNF518A (zinc finger protein 518A)
- ZNF76 (zinc finger protein 76)

Decreased expression (98):
- ABHD17B (abhydrolase domain containing 17B, depalmitoylase)
- ADGRG2 (adhesion G protein-coupled receptor G2)
- AFAP1 (actin filament associated protein 1)
- AMPD1 (adenosine monophosphate deaminase 1)
- ARHGEF1 (Rho guanine nucleotide exchange factor 1)
- ATP6V0A4 (ATPase H+ transporting V0 subunit a4)
- AUTS2 (activator of transcription and developmental regulator AUTS2)
- BAHCC1 (BAH domain and coiled-coil containing 1)
- BCORL1 (BCL6 corepressor like 1)
- BMP10 (bone morphogenetic protein 10)
- BMP4 (bone morphogenetic protein 4)
- BTBD8 (BTB domain containing 8)
- C19orf73 (chromosome 19 open reading frame 73)
- C1orf105 (chromosome 1 open reading frame 105)
- C1orf56 (chromosome 1 open reading frame 56)
- C1QTNF3 (C1q and TNF related 3)
- CA5BP1 (carbonic anhydrase 5B pseudogene 1)
- CACNA1H (calcium voltage-gated channel subunit alpha1 H)
- CD83 (CD83 molecule)
- CDK18 (cyclin dependent kinase 18)
- CDK3 (cyclin dependent kinase 3)
- CLCN5 (Cl-/H+ antiporter 5)
- CLCN6 (Cl-/H+ antiporter 6)
- CRELD1 (CRELD disulfide isomerase 1)
- CUL9 (cullin 9)
- DEFA4 (defensin alpha 4)
- DNAJA4 (DnaJ heat shock protein family (Hsp40) member A4)
- DPF2 (double PHD fingers 2)
- DUSP2 (dual specificity phosphatase 2)
- DYRK3 (dual specificity tyrosine phosphorylation regulated kinase 3)
- EDAR (ectodysplasin A receptor)
- ERN2 (endoplasmic reticulum to nucleus signaling 2)
- ESRP2 (epithelial splicing regulatory protein 2)
- FAM50B (family with sequence similarity 50 member B)
- FBXL2 (F-box and leucine rich repeat protein 2)
- FKBP1B (FKBP prolyl isomerase 1B)
- FLCN (folliculin)
- FRK (fyn related Src family tyrosine kinase)
- GFI1 (growth factor independent 1 transcriptional repressor)
- GNG3 (G protein subunit gamma 3)
- GTF2A1 (general transcription factor IIA subunit 1)
- H3C2 (H3 clustered histone 2)
- H4C4 (H4 clustered histone 4)
- HTR1E (5-hydroxytryptamine receptor 1E)
- IL22 (interleukin 22)
- JMJD4 (jumonji domain containing 4)
- JUNB (JunB proto-oncogene, AP-1 transcription factor subunit)
- KCNK5 (potassium two pore domain channel subfamily K member 5)
- KCNN1 (potassium calcium-activated channel subfamily N member 1)
- KEL (Kell metallo-endopeptidase (Kell blood group))
- LRRC37A2 (leucine rich repeat containing 37 member A2)
- LYPD1 (LY6/PLAUR domain containing 1)
- MAP9 (microtubule associated protein 9)
- MB (myoglobin)
- MNX1 (motor neuron and pancreas homeobox 1)
- NRGN (neurogranin)
- ORAI3 (ORAI calcium release-activated calcium modulator 3)
- OVOL1 (ovo like transcriptional repressor 1)
- PAIP2B (poly(A) binding protein interacting protein 2B)
- PDK1 (pyruvate dehydrogenase kinase 1)
- PER3 (period circadian regulator 3)
- PLEKHA6 (pleckstrin homology domain containing A6)
- PMEL (premelanosome protein)
- PORCN (porcupine O-acyltransferase)
- PRKACG (protein kinase cAMP-activated catalytic subunit gamma)
- PRR4 (proline rich 4)
- PSTPIP2 (proline-serine-threonine phosphatase interacting protein 2)
- PTPRS (protein tyrosine phosphatase receptor type S)
- RAB36 (RAB36, member RAS oncogene family)
- RAP1GAP2 (RAP1 GTPase activating protein 2)
- RFTN1 (raftlin, lipid raft linker 1)
- RIN1 (Ras and Rab interactor 1)
- RP2 (RP2 activator of ARL3 GTPase)
- RPL13P5 (ribosomal protein L13 pseudogene 5)
- SAYSD1 (SAYSVFN motif domain containing 1)
- SEMA4A (semaphorin 4A)
- SLC16A2 (solute carrier family 16 member 2)
- SLC25A23 (solute carrier family 25 member 23)
- SLC68A1 (solute carrier family 68 member 1)
- SOX12 (SRY-box transcription factor 12)
- SPAG4 (sperm associated antigen 4)
- SPINK5 (serine peptidase inhibitor Kazal type 5)
- SRD5A3 (steroid 5 alpha-reductase 3)
- ST3GAL5 (ST3 beta-galactoside alpha-2,3-sialyltransferase 5)
- TAPBP (TAP binding protein)
- TBKBP1 (TBK1 binding protein 1)
- TCTN1 (tectonic family member 1)
- TICAM1 (TIR domain containing adaptor molecule 1)
- TMC7 (transmembrane channel like 7)
- TNS2 (tensin 2)
- TRAIP (TRAF interacting protein)
- TUBG2 (tubulin gamma 2)
- VCPIP1 (valosin containing protein interacting protein 1)
- XK (X-linked Kx blood group antigen, Kell and VPS13A binding protein)
- YIF1A (Yip1 interacting factor homolog A, membrane trafficking protein)
- ZNF134 (zinc finger protein 134)
- ZNF506 (zinc finger protein 506)
- ZNF862 (zinc finger protein 862)
